# MAGED1

Organism: Homo sapiens
Source: Enrichr library LINCS L1000 CRISPR KO Consensus Sigs
Set type: genes differentially expressed after knockdown, knockout, mutation or overexpression of the named gene
Resource: https://maayanlab.cloud/sigcom-lincs/#/Download

Up-regulated or higher (245):
DEFB1, SCG2, ABHD5, PPBP, MAP7, APOLD1, RALB, RANBP9, ASCL1, RGCC, ZMAT3, TAP1, TYRP1, STIMATE, FZD5, CEMIP, DNTT, CHL1, TNFAIP6, ARG1, CHAC1, MAGI2, PADI2, PUF60, MNDA,
EIF1AY, PI3, CRNN, ADAM10, MX1, PSMB9, PIP5K1B, XPO7, ITM2A, FAR2, AGPS, HSPA6, HSP90AA1, CRCT1, NCF2, NKX2-2, KRT6B, BPGM, STEAP1, SCNN1A, SCEL, CEACAM6, FAM171A1, ALDH5A1, KLK8,
GLO1, CXCL8, KLK6, CDK14, FMO1, GPR65, MAPK14, ACOT13, KLF6, KRT13, TNFAIP3, RPP40, SLC4A1, ERBB3, ATP6V1D, TMOD1, IRF1, LY6D, AUTS2, MMP10, OPHN1, SNCA, SERPINB4, RGS1, KCNJ2,
SLC22A4, COG7, ABCG2, CXADR, MS4A3, TUBB2B, TREM1, MED8, LCN2, EPHB2, SLC2A3, NAV3, TARBP1, CEACAM5, SELENOP, NFYA, HSPA2, SPON1, RHOH, BBOX1, HILPDA, MMP8, SERPINI1, BCL2A1, SLC2A1,
CFDP1, SOX10, IVNS1ABP, CALML3, AMMECR1, ERAP2, ST3GAL6, RCAN1, ANXA3, SLC6A1, CCL4, TRIB2, TYR, MYB, HS2ST1, GDI2, NEBL, CARMIL1, PTPRN2, RIDA, ERMAP, KYNU, KRT6A, MAP2K6, KLK7,
BLVRB, IFI27, MTHFD1, NOD2, BEX1, CEACAM8, SPRR3, PTPRZ1, CD200, GNA13, DHRS9, FABP5, KCNJ15, CDC20, GPHN, COBL, MED6, PPOX, SKAP2, SEMA4D, GAB2, EMP2, PLBD1, S100A7, CSTA,
ATF3, ALOX5AP, IGFBP5, PRUNE2, CA2, S100A9, CRISP3, ENO2, NMI, OGA, S100P, ACKR3, LHPP, AZIN1, RARRES1, GCH1, TGM3, VRK2, RBM25, COPS7A, SELL, LAMP3, FMO4, GPR37, ENPP4,
RHCG, FABP7, PLP1, TICAM1, EXOC5, LCP1, SPRR1B, PMEL, MMP12, SPRR2B, ADAT1, ALDH3A1, UBQLN2, LXN, MAL, FRS2, B3GNT2, VNN2, LCP2, PODXL, CHI3L1, SLPI, GBP1, CDH1, GPM6B,
ANXA1, LAPTM5, KLK13, BPHL, SLC5A6, HBD, DHTKD1, PDE4B, CXCL1, EAF2, SERPINB1, GLUL, ELL2, UBE2L6, PROM1, CAST, RUBCNL, SLC39A9, MYH10, MYO5A, BTN3A3, CARHSP1, SPRR1A, SATB2, XRCC5,
TUBB2A, GCA, SNX10, S100A8, S100A12, CTNNB1, ZDHHC14, MBOAT2, TAF9B, ADM, DEFB4A, HSPD1, SET, GNG7, FCGR3B, KLK10, APOBEC3A, HBB, CLCA4, VLDLR

Down-regulated or lower (245):
ABCC3 ABHD3 ACSL3 ACSL4 ACTN4 ACVR1 ADAM9 ADH1B AGPAT2 AGR2 AKR1B1 AKT1 AMDHD2 AMIGO2 ANPEP ANXA10 ANXA5 APOD ARHGEF40 ARL6IP4 ATP5F1D AXL BAD BSG C2CD2
C3 C4BPA CAMKK2 CARD10 CASP8 CAVIN3 CCDC92 CCL19 CCNA1 CCNG2 CDCA4 CEBPA CERS4 CFD CLEC3B COL14A1 COL6A2 COMP COPE CP CRIM1 CRIP2 CRLF1 CRYBG1 CST3
CTSD CXCL14 DAB2 DACH1 DAPK1 DCAF15 DGKZ DKK1 DNAJA3 DNMT1 DSE EFHD2 EFNA1 EIF1AX ELK3 EMP3 ENC1 EPB41L4B ESR1 EVA1B EXOSC4 EXT1 FADS2 FAM3C FBLN1
FBLN2 FBN2 FBP1 FILIP1L FIS1 FLNA FNDC3B FSD1 FST FZD2 G6PD GALNT6 GAREM1 GGT1 GGTLC1 GLS GNA11 GOLGA8A GPX4 HAUS3 HHEX HOXC6 HPGD HSD17B2 ID1
IGF2BP3 IGFBP1 IGFBP2 IKBKE ISYNA1 ITGBL1 KLF10 KLHDC2 KRAS KRT7 LGALS1 LGR4 LIMCH1 LIMS1 LOX LPCAT1 LRP12 LSM5 LTBP3 LTBP4 LY6E MAEA MAOA MAP4K3 MBOAT7
MDK METRN MFAP5 MGAT4B MGLL MICALL2 MMP7 MRPS12 MT1E MT1G MT1H MTUS1 MXD4 MYH11 NEDD4L NFATC3 NKX3-1 NNMT NOTCH1 NRP1 NSMF NT5E NUDT11 NUPR1 NUSAP1
OLFM4 OSR2 PDGFC PDGFRA PDGFRL PDLIM4 PDLIM7 PEG10 PEG3 PID1 PIK3R1 PLK1 PLPP3 PLTP PLXNA1 PLXND1 PMP22 PNKP PON3 PPP1R3C PPP4C PRKACB PRKCSH PRPF4 PTPN13
PXDC1 PYCARD RABAC1 RAMP1 RBPMS RGS13 RIN2 RNASE1 RNF6 RRAGA SCAF11 SCARB1 SDC2 SDC4 SEC24D SEMA3C SERPINF1 SFRP1 SGCE SGK1 SLC20A1 SLC25A6 SLC30A1 SLC38A1 SLC75A1
SLIT2 SMAD7 SNX7 SOCS1 SPINK1 SRC STAB1 STK39 STXBP2 SYNC SYNM TACC3 TAGLN TBC1D9 TBL1X TCIM TENT4A TENT5A TFPI TFPI2 TGFB1 TGFB1I1 THBS1 THOC6 TIMP1
TIMP3 TM4SF4 TMC5 TMEM123 TMEM165 TMEM70 TNC TNNI2 TOB1 TOX3 TPM2 TPSAB1 TPSB2 TRIM28 TSPAN4 TWF2 UBE2M UBE2S VTCN1 ZBTB18
